Organism: Homo sapiens
Source: Enrichr library RNAseq Automatic GEO Signatures Human
Set type: genes differentially expressed between conditions of a GEO RNA-seq study

Up-regulated or higher (250):
ACADM ACAT1 ACLY ACVR2B ADAMTS1 ADGRL2 AFDN AGBL5 AGL AGTPBP1 ALDH5A1 AMOT APLP2 ARF1 ARID3B ARL10 ARRB2 ASB13 ASS1 ATF4 ATP11C ATP5PO ATP7B AUTS2 BCL7A
BCOR BRD2 CA2 CABIN1 CABLES1 CADM1 CALM3 CBS CBX2 CCDC117 CDC42EP1 CDC45 CDC7 CDKN2A CENPV CERK CERS6 CHEK2 CKB CMTM4 CNOT6 COCH COQ8A CREB5 CSNK1E
CSRP2 CXADR CYFIP2 DEAF1 DENND5A DHFR DICER1 DIPK1B DLG3 DNAJC8 DNMT3B DSC3 DSE DSP DUSP16 ECI2 EEF2 EIF3CL EIF4EBP2 EN2 ENPP1 EPB41 EPHA7 EXOC2 FAM8A1
FGFR3 FHL1 FKBP5 FLNC FOXC1 FOXO3 FOXRED2 FUBP1 FYN GAL GGPS1 GLA GLO1 GLUL GORASP2 GPX4 GRB10 GREB1L GRK3 GTPBP1 H3-3A HBS1L HDAC2 HEY1 HIC2
HMGN5 HOMER2 HOXB9 HOXD13 HPRT1 HSF2 HSPA1B HSPA4L IDH2 IFNGR1 IQGAP2 IRS4 JARID2 JUN KCTD12 KIF5C KLHL23 KPNA5 LIN28B LOC102724560 LRBA LRCH2 LRP3 MACROH2A2 MAGT1
MAPRE2 MARCHF8 MARCKSL1 MDC1 MIF MORC4 MRPL37 MSI2 MT-CO2 MT-ND1 MTARC1 MTF2 MTRNR2L12 MTURN MXD4 MXI1 MYC MYO6 NEFL NEK9 NR6A1 NT5C3B NT5DC2 NUDT11 NUP133
NUP210 OCRL ODC1 PALD1 PARP1 PBX1 PCBD1 PCMT1 PDXP PHF10 PI4KA PIK3R3 PITX1 PLAGL1 PLS3 PM20D2 PODXL2 POU4F1 PPA1 PPM1E PRDX2 PRDX4 PRPS1 PRR14L PTPN13
PTPRU PYCR1 RABL6 RADX RANBP1 RAVER2 RFLNB RHOB RNF138 RNF157 ROBO1 RP5-862P8.2 RPL36AL RPL5 RPL9 RPRD1A RPS4X RRP1B SALL2 SATB2 SCML1 SDC2 SESN2 SETD7 SHPRH
SLAIN1 SLC16A1 SLC25A23 SLC35F1 SLC39A6 SLC7A2 SLIT2 SLITRK5 SOD1 SOD2 SOX4 SPEN SQLE SRP9 SSB ST13 STC2 STK26 STMN3 TCAF1 TCF3 TET1 TGFBR3 TLE3 TMEM98
TNIK TP53 TSC22D3 TSPAN6 TSPYL1 TTC13 TTC28 TTC3 TUB TUBA1A TUBB2B TXNDC16 UCHL1 VCAN WASF3 YDJC ZBTB33 ZDHHC9 ZIC2 ZNF271P ZNF322 ZNF503 ZNF512 ZNF678 ZNF703

Down-regulated or lower (250):
ACADVL ACTN1 ACTN4 ADAM19 ADAM9 ADGRE5 AFAP1 AGRN AHNAK AHR ALDH1A3 AMIGO2 AMOTL2 ANKRD50 ANXA1 ANXA2 AP1M1 AP3S1 ARF3 ARHGAP12 ARHGAP18 ARHGAP29 ARHGEF1 ARHGEF2 ARPC1B
ATP13A3 ATP2A2 B2M B4GALT1 BCAR3 BCL9L CALM2 CAPN2 CAV1 CAVIN1 CCN1 CCND1 CD109 CD44 CD59 CDC25B CDC42EP3 CFAP97 CLIC1 COL4A1 COL4A2 COL5A2 COTL1 CPD CRIM1
CSPG4 CTSC CTSZ CUL4A DAG1 DAP DCBLD2 DKK1 DPYSL3 DRAP1 DUSP4 EHBP1L1 EHD2 EHD4 EIF3C EIF6 ELK3 EMP1 EMP3 EPHA2 EPS8 ERAP1 ERBB3 ERRFI1 ETS1
F2R FADS1 FERMT1 FLNA FLNB FSCN1 FTH1 FTL FTSJ3 FXYD5 GAPDH GNAI2 GNG12 GPAT3 GPRC5A GRAMD1B H1-0 HARS1 HMGA2 HPCAL1 HSPA1A IER3 IGFBP4 IL6ST IRS2
ITGA1 ITGA2 ITGA3 ITGA4 ITGA5 ITGA6 ITGAV ITGB4 ITPR3 ITPRID2 ITPRIPL2 JADE2 KANK2 KHDRBS2 KIFC3 KIRREL1 KLF5 KRT18 KRT8 L1CAM LAMA4 LAMA5 LAMB1 LAMC1 LASP1
LDLR LGALS1 LGALS3BP LIMCH1 LMNA LOXL2 LOXL4 LRRK1 LTBP3 MBNL1 MCAM MCL1 MET MGST1 MLLT11 MMP16 MMP2 MOCOS MOSMO MPRIP MSN MT2A MTAP MTCL2 MYO1E
MYOF NEDD4L NEK7 NES NFIX NIBAN2 NOL6 NPAS2 NQO1 NRP1 NRP2 OAF PDP1 PHLDA1 PHLDB1 PHLDB2 PKM PLEC PLIN2 PLK2 PLOD3 PMP22 PPFIBP1 PRNP PRSS23
PTPN12 PTPRF PTPRJ PXN PYGB RASSF8 RECQL RHOF ROCK2 RPL9P8 RUNX1 S100A10 S100A11 S100A16 S100A4 SCRN1 SDC1 SDC4 SEMA3A SEMA3C SEPTIN9 SERINC2 SERPINE2 SFRP1 SH2B3
SH3BGRL3 SH3KBP1 SHC1 SLC20A1 SLC26A2 SLC2A1 SLC38A2 SLC3A2 SLC7A5 SLCO4A1 SMAD3 SPARC SPRED1 SPRY2 SQSTM1 SREBF1 SRPX STK10 STK17A SULF2 TGFBR2 TGM2 THBS1 TIMP2 TIMP3
TMED7 TMSB4X TMX3 TNC TNFRSF1A TNFRSF21 TNS3 TPM3 TRIM25 TSC22D1 TSPAN14 TUBA1C TUBB3 TUBB4B TYMS UBASH3B UBE3A UHMK1 VIM WDR1 WWTR1 ZBTB38 ZFP36L1 ZFP36L2 ZMYND8

Set: Quantifying Rna-Protein Characterizes Recurrent GSE162366 3
Study: GSE162366
